# aztreonam-1435

Organism: Homo sapiens
Source: Harmonizome dataset CMAP Signatures of Differentially Expressed Genes for Small Molecules
Set type: small molecule perturbation
Association: gene-small molecule associations by differential expression of gene following small molecule perturbation
Measurement: gene expression by microarray

Increased expression (100):
SBNO1 LRIG2 DCAF15 ENTPD1 ATP6V1A HBB MPZL1 THEM6 AGBL5 NCAPH2 UBA5 GPR12 DUS2 SPRY1 IGF2BP3 PCSK7 TMEM161A ZNF219 QRICH1 HNF4A SMAD3 IDH3G SLC11A1 ZNF671 NADK
AGRN SEMA7A TUBB3 CHN2 PPFIA1 GSK3A OGA PRKAG2 RAB4B PPP1R7 SCYL3 MYOZ1 PIP4K2B PPP1R10 DNAJC16 VPS26C PIAS4 TOR4A PRDM2 ZNF337 ABCC6 SMPD2 DGCR11 MED14 ONECUT2
ING1 ACVR2A LMO3 CACYBP DDR1 THTPA MAP2K1 SFN EPHX1 EHD1 CHML FBXO42 PDCD4 CYP2A6 RPS11 MYT1 TSC2 RASSF4 USF2 SP100 FAM89B PTGDS RAB11B CDC42BPA TBC1D4
DGAT1 LILRB1 CFLAR ATP2C1 SPINT1 KBTBD4 SYNGR1 MLC1 IGF1R CUL3 CDKAL1 EXOSC4 CD320 PSD4 JUND CASP10 SCCPDH HOXD1 MDC1 SLC7A6 YKT6 NCOA3 PACC1 HRH3 MIIP

Decreased expression (100):
ABHD3 ACSL4 ADAM9 ARFGAP3 ATF1 ATP8B1 C1D CASP8AP2 CDC73 CDKN1B CFL1 CLDN15 CLDND1 CLPX CNIH1 CPOX CRY1 CSGALNACT2 CTR9 CYCS DCK DCPH1 DENND4A DNAJB14 DYNC1LI1
DYSF EIF2AK3 FADS2 FAR2 FBXO5 FRG1 FUBP3 GALNT11 GPN3 HMGB2 HSD17B4 KRCC1 LYRM2 MAD2L1 MAN2A1 MCTP1 MIS18BP1 MPC1 MRPL33 MTERF3 MTMR6 MYL12B NAA16 NAA50 NDUFA1
NEIL3 NFE2L2 NMI NUP58 PBX3 PCNA PIBF1 PIKFYVE PNRC1 PPP1CC PRRC1 PTTG3P RAB5B RANBP6 RBL1 RCOR1 RPL26 RPRD1A RPS14P3 SARAF SCAF8 SDHAF3 SHCBP1 SHLD2 SRBD1
STAM STXBP3 SUCO SUPT5H TBL1XR1 TENT5A TFB2M TGS1 THAP12 TMEM14A TMEM267 TMEM38B TRIT1 TRMT11 TSEN2 TTF2 TTI1 TUBA1A UTP11 VRK2 WDR43 ZCCHC8 ZEB2 ZNF124 ZNF217
